Organism: Homo sapiens
Source: Harmonizome dataset LINCS L1000 CMAP Signatures of Differentially Expressed Genes for Small Molecules
Set type: small molecule perturbation
Association: gene-small molecule associations by differential expression of gene following small molecule perturbation
Measurement: gene expression by L1000 assay

Increased expression (67):
1060P11.3, ADM, APBB2, AQP8, ARL4C, ATF3, BAG3, BHLHE41, BTG1, CADM1, CD9, CDC42EP3, CHI3L1, COL6A3, DDIT3, DDIT4, DENND1B, DUSP1, FAIM, FHOD3, FMOD, GAS6, GPNMB, H1-2, HBP1,
HERPUD1, HLA-DQA1, HLA-DQB1, HMOX1, HSPA1A, HSPA6, INSM1, JUN, KLHL24, LCN2, LDOC1, MEIS2, MLPH, MME, NDRG1, NPC1, NPIPB3, PRKCI, PTK2B, PTN, PTX3, RCBTB2, RGCC, RGS1, RND3,
RUBCNL, SCGB1D2, SCGB2A1, SEMA3C, SLC2A3, SQSTM1, ST18, STC1, STK38, SUSD4, TFAP2A, TWIST1, TXNIP, UCHL1, WNT5B, WSB1, ZNF331

Decreased expression (81):
ACAA1, ADH1B, AGT, AKR1C3, ALDH1A1, AMD1, APOA1, APOA2, APOB, APOC1, APOC3, ATMIN, BST2, CALD1, CBFB, CD302, CDC42, CEBPA, CFI, CPS1, CPVL, DCK, DKC1, DKK1, DUSP6,
ECI2, EIF4E, ELP1, ERBB2, EXOSC4, FGA, FGB, FGG, GCH1, GMDS, GRB14, GSTT1, HLF, HOPX, HOXC6, IER3, IMP3, LMO2, MALL, MARCKSL1, MGST2, MSL1, MTTP, MTUS1, NOP16,
OXA1L, PBK, PEBP1, PLK1, PON2, PSPH, PTGDS, QDPR, RNPS1, RPL36AL, RRP1B, RSL1D1, SERPINB5, SLC25A15, SORD, SORL1, SRSF6, STOM, SYNCRIP, TACC3, TCN1, TESC, TFPI, TGFBR2, TIMM13,
TIMM9, TRAPPC3, TSPAN6, UBE3C, UGT2B28, UTP3

Gene set: BRD-K56411643_-666_HEPG2_6.0_h_10.0_um
